Gene list: Genes Down-Regulated In iSPNs Of zQ175DN Vs WT PMID32681824
Species: Homo sapiens
Database: Enrichr library HDSigDB Human 2021
Study: PMID:32681824
Set type: gene signatures collected for Huntington's disease research
Resource: https://www.hdinhd.org/

Genes (426):
TTLL11, KIAA1217, THRB, SRRM3, SYNE1, PDP1, ACAP2, TTR, UNC5C, DUSP14, CSMD3, KLHL2, PITPNC1, TGFA, ITGA9, GRM5, SNCA, AHI1, GRIK2, DGKB, CDH9, SORBS1, RIC8B, PLPPR4, ITPR1,
TTC3, PTPRD, SLC4A4, ROR1, CA12, YPEL2, LMO2, JAK2, GNG7, GRIN2B, CACNB2, KCNH4, CAMKV, TSPAN7, SCMH1, CHST11, SRRM2, DLG4, DAB1, TTC8, DIAPH2, ADGRB1, RGS17, GPM6B, CNTN5,
C8orf44-SGK3, PPP4R4, GAREM1, PLD5, HTR4, SLC24A2, PARD3, FGF14, SMYD3, SLMAP, WIPF3, TCAF1, CLVS1, FUS, STK32A, HOMER1, HIVEP2, ERC2, SCN4B, CKB, RAB3C, VMP1, PSIP1, JCAD, AKAP9,
NGEF, SLC8A3, DCC, RYR3, BCR, HS3ST5, ARL15, CYLD, SPTBN1, LRRC1, ETV5, SFPQ, RHBDL3, ZEB1, GRIA3, NAP1L1, R3HDM1, SYNPO2, NPAS2, ELMO1, GRM3, ATF6, STRN, CORO2B, TMEM191B,
ATP6V0B, CAMK4, TNIK, PDE10A, CELF3, B3GALT1, CDH11, NELL1, EML5, SGK3, DCLK1, CAP1, RANBP2, RARB, DNAJC1, CTTNBP2, RASGRP2, BRAF, FAM184B, ZMYND8, SIK3, KCTD16, NTRK2, NTRK3, CCDC88C,
ST6GALNAC5, PDZD2, CRACDL, OTUD7A, MBNL1, PMEPA1, INF2, CACNG4, GRM7, CAMK2A, ANKRD11, SLC1A1, BACH2, AKAP8L, CAP2, PHACTR1, MYO5A, ATP6V1H, CDKL5, SH3RF2, MARK2, EPB41L1, LZTS3, ADAM23, MBNL2,
C2CD5, MBTD1, KCND2, KIAA0232, RBMS3, DGKH, MATK, PLK2, NETO1, SLC6A6, UNC13C, CDH8, PPP2R2A, DPY19L3, IL1RAPL1, MLLT3, CNTN4, FNBP1L, RCAN2, RGS20, RASAL2, NTM, PTPN5, PRELID3A, PDE1C,
RABGAP1L, SAMD5, PRKCB, UNC79, KDM7A, GSK3B, CHRM3, GABRA4, CNR1, SYT6, SPOCK3, ZMAT4, CHSY3, NRXN3, CAMK2B, CAMKK2, P4HA1, BRINP1, CHN1, NEXN, GABRD, PPP1R1A, KCTD1, PPP1R16B, PTPRN,
ADGRL3, PHF24, KIAA1549L, GPR88, CPE, GNAO1, RYR2, HS6ST3, SORBS2, RIPOR2, NIN, NAALADL2, KCTD17, ZNRF1, CACNA1E, KCNQ5, EGFEM1P, NEGR1, PCP4, ATP2A2, ADCY9, ZNF385B, PDE7B, SRGAP1, CELF5,
NBEA, ARHGAP10, PPP3CA, KCNIP2, MYT1L, PER1, ATXN1, ZDHHC14, ATP2B1, LDLRAD4, ADCY5, VCL, GPHN, MTCL1, PNISR, SHISA9, PPP1R1B, PFKFB3, PENK, TLE4, JMJD1C, RYR1, GNAL, SPRED2, PLP1,
IQGAP2, VAT1L, DRD2, RNF112, TPM1, ETNK1, SPRED1, RGS9, DIP2B, TRIM9, NETO2, CROCC, JARID2, RERG, CNKSR2, KDM3A, ABLIM2, ZC3H12C, KCNK2, GALNT17, KCNAB1, AFF3, TUSC3, MAN1A1, HECW2,
SIK2, PTK2B, CCNT2, PDE4B, ALCAM, SIPA1L1, ARHGAP32, SRSF7, PDE1B, SCN3A, SLC25A25, NLGN1, SORCS2, ANKS1B, GNB5, WWC1, GPR158, ROCK2, SEC14L1, FRMD4B, CELF1, SRRT, ARPP19, AUTS2, HSPA4,
MINK1, SLC22A23, TACC1, ABI2, TMEM191C, PCSK2, NEBL, DOCK4, PDE8B, GPR137C, RALGAPA2, SHC3, DIP2C, ARID3B, NNAT, ABI1, PELI1, GLI3, MAPK4, NEDD4L, PDE4A, UTRN, TTYH1, NCKAP1, GRIA2,
BAIAP2, CX3CL1, SLC35F1, SYT1, SMAD4, PSD3, NPTN, MMP16, SVIL, TRANK1, LMO7, SYBU, PRKD1, TLK1, R3HDM2, FRMD6, GRM1, ACTN2, RPS6KA5, ARPP21, CAMK1D, DLG2, PTPRN2, SSBP4, RASGEF1A,
DLG1, BCL11B, PJA2, SGK1, GSG1L, LRRK2, SLIT3, ELAPOR1, GPRIN3, RAP1GAP, ZFYVE28, SLC2A13, RBFOX2, MAN2A1, UBN2, PCDH7, RBFOX1, MDGA2, OSBP2, VTI1B, PDE8A, PPP1R9A, COBL, GABRG3, PER2,
FAM110B, ZNF804A, CDK17, BTAF1, PRICKLE1, RELN, BCL2, AP2B1, AKAP6, PCDH17, NDRG4, RNF150, DLGAP2, SRPK1, KCNIP3, TRAIP, CACNG3, CA11, TBC1D8, LRRC7, PCMTD1, RGS7BP, MEIS2, RXRG, ARGLU1,
AREL1, GALNT18, EPHA7, ITPKA, RHOBTB2, KALRN, PLCB1, NRG1, MARK1, ELMOD1, ANO3, FOXP1, CELF2, ANKRD13A, ADORA2A, SGIP1, THSD7A, FOXO1, CACNA2D3, FRAS1, GPR63, NDFIP2, DACH1, ADGRB3, SNTB2,
OSBPL8
